# CPC019 PC3 24H-BRD-K27151060-10.0

Organism: Homo sapiens
Source: Enrichr library LINCS L1000 Chem Pert
Set type: genes differentially expressed after treatment with a drug or compound
Resource: https://clue.io/

Up-regulated or higher (11):
ACSF2, BATF, CBFA2T2, CDC14B, CHRDL1, DSG2, EDA2R, KCNK7, NAXD, SNCA, TAF1D

Down-regulated or lower (9):
- ANGPT1 (angiopoietin 1)
- BSPRY (B-box and SPRY domain containing)
- CDKN2A (cyclin dependent kinase inhibitor 2A)
- CENPC (centromere protein C)
- CRB1 (crumbs cell polarity complex component 1)
- EML3 (EMAP like 3)
- IDUA (alpha-L-iduronidase)
- INTS9 (integrator complex subunit 9)
- STX4 (syntaxin 4)
